Set: CPC006 MCF7 6H-manumycin a-9.08
Species: Homo sapiens
Database: Enrichr library LINCS L1000 Chem Pert
Set type: genes differentially expressed after treatment with a drug or compound
Resource: https://clue.io/

Up-regulated or higher (117):
- HSPH1 (heat shock protein family H (Hsp110) member 1)
- COX16 (cytochrome c oxidase assembly factor COX16)
- DDX18 (DEAD-box helicase 18)
- ATRX (ATRX chromatin remodeler)
- ZNF586 (zinc finger protein 586)
- GRID2 (glutamate ionotropic receptor delta type subunit 2)
- NUSAP1 (nucleolar and spindle associated protein 1)
- FOXC2 (forkhead box C2)
- GBP2 (guanylate binding protein 2)
- CYP2W1 (cytochrome P450 family 2 subfamily W member 1)
- AASS (aminoadipate-semialdehyde synthase)
- SYNGR3 (synaptogyrin 3)
- DTL (denticleless E3 ubiquitin protein ligase adapter)
- LOXL1 (lysyl oxidase like 1)
- ADCK2 (aarF domain containing kinase 2)
- ADH5 (alcohol dehydrogenase 5 (class III), chi polypeptide)
- PTK2B (protein tyrosine kinase 2 beta)
- AKR1B1 (aldo-keto reductase family 1 member B)
- MIA2 (MIA SH3 domain ER export factor 2)
- MELK (maternal embryonic leucine zipper kinase)
- AMZ2 (archaelysin family metallopeptidase 2)
- AKAP8L (A-kinase anchoring protein 8 like)
- MAGOHB (mago homolog B, exon junction complex subunit)
- CNGB3 (cyclic nucleotide gated channel subunit beta 3)
- ANKRD12 (ankyrin repeat domain 12)
- STXBP2 (syntaxin binding protein 2)
- SH3BP5 (SH3 domain binding protein 5)
- CLU (clusterin)
- APEH (acylaminoacyl-peptide hydrolase)
- CHD1L (chromodomain helicase DNA binding protein 1 like)
- APOE (apolipoprotein E)
- STIMATE (STIM activating enhancer)
- ERLIN1 (ER lipid raft associated 1)
- FNBP1 (formin binding protein 1)
- PCDH7 (protocadherin 7)
- C11ORF48
- SMG7-AS1 (SMG7 antisense RNA 1)
- RITA1 (RBPJ interacting and tubulin associated 1)
- HOMER2 (homer scaffold protein 2)
- CCL25 (C-C motif chemokine ligand 25)
- BRCA2 (BRCA2 DNA repair associated)
- ADCY2 (adenylate cyclase 2)
- FAM149B1 (family with sequence similarity 149 member B1)
- ASRGL1 (asparaginase and isoaspartyl peptidase 1)
- AKAP9 (A-kinase anchoring protein 9)
- TRIM13 (tripartite motif containing 13)
- ENSA (endosulfine alpha)
- ESR1 (estrogen receptor 1)
- EDEM3 (ER degradation enhancing alpha-mannosidase like protein 3)
- BSPRY (B-box and SPRY domain containing)
- SIRT3 (sirtuin 3)
- UBE3B (ubiquitin protein ligase E3B)
- PIP4K2C (phosphatidylinositol-5-phosphate 4-kinase type 2 gamma)
- CENPI (centromere protein I)
- FGA (fibrinogen alpha chain)
- CRY2 (cryptochrome circadian regulator 2)
- CLDN7 (claudin 7)
- CASKIN2 (CASK interacting protein 2)
- KLHL21 (kelch like family member 21)
- DBH (dopamine beta-hydroxylase)
- RNF34 (ring finger protein 34)
- EPOR (erythropoietin receptor)
- PPCDC (phosphopantothenoylcysteine decarboxylase)
- AMT (aminomethyltransferase)
- CEP68 (centrosomal protein 68)
- UBQLN2 (ubiquilin 2)
- EML3 (EMAP like 3)
- MBNL2 (muscleblind like splicing regulator 2)
- MPC2 (mitochondrial pyruvate carrier 2)
- ARL6IP1 (ARL6 interacting reticulophagy regulator 1)
- NALF1 (NALCN channel auxiliary factor 1)
- ATP6V1E1 (ATPase H+ transporting V1 subunit E1)
- AP2S1 (adaptor related protein complex 2 subunit sigma 1)
- HNRNPAB (heterogeneous nuclear ribonucleoprotein A/B)
- CRCP (CGRP receptor component)
- DDX31 (DEAD-box helicase 31)
- HERC6 (HECT and RLD domain containing E3 ubiquitin protein ligase family member 6)
- ITGA4 (integrin subunit alpha 4)
- CEP76 (centrosomal protein 76)
- DAP (death associated protein)
- B3GALT1 (beta-1,3-galactosyltransferase 1)
- CROCC (ciliary rootlet coiled-coil, rootletin)
- CENPC (centromere protein C)
- ISYNA1 (inositol-3-phosphate synthase 1)
- KRT12 (keratin 12)
- ATAD2 (ATPase family AAA domain containing 2)
- LYRM1 (LYR motif containing 1)
- COG7 (component of oligomeric golgi complex 7)
- HSP90B1 (heat shock protein 90 beta family member 1)
- ALDOB (aldolase, fructose-bisphosphate B)
- CD40 (CD40 molecule)
- MCM3 (minichromosome maintenance complex component 3)
- TMEM258 (transmembrane protein 258)
- HNF4G (hepatocyte nuclear factor 4 gamma)
- ACTG1 (actin gamma 1)
- IGHM (immunoglobulin heavy constant mu)
- CLN3 (CLN3 lysosomal/endosomal transmembrane protein, battenin)
- MAIP1 (matrix AAA peptidase interacting protein 1)
- CD81 (CD81 molecule)
- TFPI (tissue factor pathway inhibitor)
- SMC1A (structural maintenance of chromosomes 1A)
- EP300 (EP300 lysine acetyltransferase)
- PKP3 (plakophilin 3)
- ERGIC3 (ERGIC and golgi 3)
- BNC2 (basonuclin zinc finger protein 2)
- CYP2J2 (cytochrome P450 family 2 subfamily J member 2)
- CRLF2 (cytokine receptor like factor 2)
- UBE2C (ubiquitin conjugating enzyme E2 C)
- FBXL12 (F-box and leucine rich repeat protein 12)
- DVL1 (dishevelled segment polarity protein 1)
- VWA7 (von Willebrand factor A domain containing 7)
- C2CD5 (C2 calcium dependent domain containing 5)
- DICER1 (dicer 1, ribonuclease III)
- NREP (neuronal regeneration related protein)
- CDHR1 (cadherin related family member 1)
- DCAF10 (DDB1 and CUL4 associated factor 10)
- SLC27A3 (solute carrier family 27 member 3)

Down-regulated or lower (59):
ADCY9, ALDH6A1, ALDOC, AMELY, ANK2, ANKRD2, APRT, ARID3B, ARL6IP4, ATP9A, BCL6, CCDC33, CCR1, CD3G, CD82, COPB2, CTAGE11P, CTNNA1, CTSD, CTTN, CUL4B, CUL5, DBP, DCP1A, DCPS,
DNAJA2, DSP, DYRK1B, EGFR, ELK4, EPOR, ESRP2, ETHE1, FERMT2, FN3K, GPD2, GPR161, H4C4, HMMR, IFT81, IRF5, ITGA7, LSM14A, MARS1, MNAT1, MTCL1, REEP4, SGF29, SPAG7, TM4SF1,
TP53BP1, TRAPPC6A, YRDC, ZNF451, ZNF839, ZNF84, ZNF93, ZNRF4, ZRSR2
